CPC019 VCAP 6H-BRD-K32101742-10.0
Homo sapiens, Enrichr library LINCS L1000 Chem Pert

Set type: genes differentially expressed after treatment with a drug or compound
Resource: https://clue.io/

Up-regulated or higher (31):
ABL1, ADH5, ALOX5AP, ARHGAP28, ASRGL1, BATF, C6orf62, CA12, CACNB1, CACYBP, CBFA2T2, CDK2, CFAP45, CHRDL1, CIZ1, CLCN7, CLEC4A, CLPX, CLTA, CRISP1, DLGAP1, DNAJC9, DSG2, EP400, GMNN,
GNB5, NAXD, NOTCH1, PDIA6, RBCK1, RBM15B

Down-regulated or lower (10):
- ARID4B (AT-rich interaction domain 4B)
- CLCNKB (chloride voltage-gated channel Kb)
- IGF1R (insulin like growth factor 1 receptor)
- IGFALS (insulin like growth factor binding protein acid labile subunit)
- INO80B (INO80 complex subunit B)
- INPP5B (inositol polyphosphate-5-phosphatase B)
- LILRB3 (leukocyte immunoglobulin like receptor B3)
- NPM1 (nucleophosmin 1)
- SNHG20 (small nucleolar RNA host gene 20)
- ZNF821 (zinc finger protein 821)
